Organism: Homo sapiens
Source: Enrichr library RNAseq Automatic GEO Signatures Human
Set type: genes differentially expressed between conditions of a GEO RNA-seq study

Up-regulated or higher (250):
AASDHPPT, ABHD17C, ABLIM2, AC240274.1, ACOT4, ADTRP, AMIGO1, AMOTL2, ANKS6, ANP32A, ARB2A, ARHGAP20, ATP2B1, BCDIN3D, BCL11B, BROX, C14orf132, C1orf141, CAMSAP2, CCDC102A, CD27, CD7, CDC50B, CDIN1, CDYL,
CEBPA, CEP20, COL6A3, COLGALT2, CPXM1, CRADD, CREB5, CRIM1, CTLA4, CYB5R1, DBR1, DCLRE1A, DUSP2, ECHDC3, EFR3B, EMB, EML4, EML5, ENOX2, EPB41L5, FAM53B, FCGRT, FCHSD2, FCMR, FFAR3,
FLVCR2, FNBP1L, FOXP1, FRG2B, GALNT10, GAS6, GAS7, GCLC, GIMAP4, GNPDA2, GPR68, GSR, GTF2A1, HAUS6, HIF1A, HLTF, HOMEZ, HOOK1, HS3ST3B1, HSDL1, HSF2, HSPA14, HSPBAP1, HTR7, IGF2,
IGHM, IKZF3, IL10, IL1R1, IL23R, IL36R, IMPA2, ITGB8, JAM3, KATNA1, KCNMB4, KDM7A, KIAA1143, KLF3, KLF5, KLHL23, KRCC1, LANCL2, LEF1, LRRN1, LSR, MACC1, MAP3K14, MAPK9, MEGF6,
METTL13, MKRN2, MPP2, MPP7, MRPL3, MRPL35, MXI1, MYO5B, MYO6, NAGPA, NECAB1, NIPA2, NIPAL4, NR2C2AP, NUP35, OBI1, OGFRL1, PAIP2B, PATJ, PDRG1, PDXP, PEPD, PEX3, PHF14, PIK3C2B,
PITPNC1, PLBD1, PLEK2, PLEKHB1, PLEKHG1, PLRG1, POFUT1, POLR1F, POMGNT2, PPIL1, PRG2, PRKAR2B, PROSER2, PSMG2, PTGER4, PUS3, RAB3IP, RASGEF1B, RCAN2, RFWD3, RGMB, RIC3, RIMKLB, RIPK4, RNASEH2B,
RNF13, RNF130, ROCK1P1, RP11-255H23.2, RP11-343C2.11, RP11-872D17.8, RYK, S1PR1, SBF2, SENP1, SERINC2, SETD7, SLAMF6, SLC43A3, SLC44A1, SPDYE3, SPECC1L, SPMIP4, SPRED1, STARD7, STAT6, STOM, STRBP, STXBP5, SYNE1,
TANGO6, TCEAL4, TCF12, TCF7L2, TCOF1, TDP2, TFAM, TGFA, TLE2, TMEM106B, TMEM131L, TMOD2, TNFAIP8, TPRKB, TRAF4, TRAV1-2, TRAV10, TRAV8-1, TRBV5-1, TRBV6-5, TRBV7-2, TSEN15, TSPAN9, TTC27, TUBE1,
TXNDC12, UBE2D4, UBLCP1, UNC13B, UNG, UST, UTP15, VAC14, VAV3, VPS4A, VPS50, WWC2, ZBTB10, ZDHHC11B, ZFP36, ZFYVE9, ZNF100, ZNF101, ZNF204P, ZNF208, ZNF229, ZNF232, ZNF254, ZNF30, ZNF354C,
ZNF362, ZNF391, ZNF397, ZNF43, ZNF485, ZNF486, ZNF492, ZNF506, ZNF542P, ZNF555, ZNF568, ZNF569, ZNF572, ZNF595, ZNF607, ZNF626, ZNF670, ZNF678, ZNF680, ZNF682, ZNF736, ZNF793, ZNF853, ZNF879, ZRANB3

Down-regulated or lower (250):
TIMP4, CLSTN3, ARFIP2, SEMA4C, GFPT1, ELAPOR1, DCUN1D3, KCNG1, PPARG, TET3, SLFN11, ANXA1, PPP4R1L, TMEM63B, CAPG, TSKU, DDX17, ANKRD33B, SLC9A7, SRGAP2B, ORAI2, OSBPL7, CTNS, EOLA1, PBRM1,
SSBP3, PLEKHF1, PPFIBP1, CH17-472G23.4, RAB30, RALGDS, PLEKHM1, POU2AF1, CCDC6, TUB, SAMD9L, GRAMD1A, GLI2, INPPL1, BMAL2, NOL3, ERN1, GNPTAB, SLC35F3, GRAMD1B, PIKFYVE, PTGIR, PLPP5, TCIRG1, GRK3,
FHIP1B, TMEM178B, RFX1, BPGM, IFITM1, NBPF14, PDE4DIP, AK1, RPL7P50, TAC1, B4GALNT1, MORF4L2, MAGI1, NPDC1, AHSA2P, SRGAP2, NBPF10, DEDD2, CCNL2, PHLDA3, TNFRSF14, CBX8, ITGA5, RSPH3, KIF3A,
CCL1, ZNF292, GOLGA2, MAP6, PGM3, EPM2AIP1, ELL2, CRACD, TFAP2E, IGSF9B, NOTCH2NLA, FDXR, ELMO1, SLC37A3, TBC1D22B, FAM219B, NKTR, CHPF2, SLC2A1, PROB1, RP11-511H9.3, MATCAP1, STARD8, MINDY1, IKBIP,
FHIP2A, SLC6A6, PDE3B, SMPDL3A, SERPINE1, PCSK7, ATP9A, TRIM56, SRGAP2C, SCN1B, ANK1, MZF1, RNF139, DHDDS, PELO, NKD2, SELPLG, RNF207, COPG1, TIAM2, MED15, TMEM263, HLA-DPA1, DUSP8, LYRM1,
AF011889.5, HM13, SAMD9, ADCY1, RYR2, JUN, TGFBR3, TRIM22, SYTL1, CRMP1, HBEGF, CD80, COPA, PMCH, SLC11A2, ACTA2, PCGF2, MTERF2, LTBP3, MAPK8IP3, PHLDA2, AKAP8L, MBOAT7, SYNGR3, TPM2,
NOTCH2, MTCL3, KCTD17, SNX33, SH2D1A, HAVCR1, RASL11A, PLAAT3, HYCC1, NEU1, ITPRIPL2, ARFGAP1, ARL1, GATA3, RRAS2, KCNK6, N4BP2, SV2A, HSF4, ZC3H12C, ATP6V1A, SUGP2, CYSLTR2, UBA5, RAB1A,
LST1, IL5, SFXN3, IL3RA, C16orf54, RBPMS, PRSS23, IL17RB, MID1IP1, SIRT2, CREB3, GOLGA8A, GAB2, EID1, MYADM, PLPP1, PDXDC2P, CD38, MUC12, KLF2, CES3, DNAJC12, PHGDH, LRRC8A, CREBZF,
SEC13, BLZF1, AOPEP, RRBP1, ACTN4, TTBK1, TTC21A, TNFRSF10B, PLB1, TMPRSS3, CD70, FCER2, POGLUT1, DMXL1, CEACAM1, GDNF, CPEB2, FUT4, TNS1, PTPN3, CDKN1A, PI4KB, GFRA2, GOLGA3, CEL,
FGL2, APOL2, CMIP, GBF1, USP35, POFUT2, BAG3, KCNK1, SQLE, FAIM2, INKA2, IGHE, B3GNT9, SYN2, PIP5K1B, ALKBH5, HAVCR2, HOMER2, RHOB, SLC39A14, CRYBB2P1, STT3B, FZR1, ST6GALNAC6, AHCYL1

Set: Cytokine Environment Influence Skin-Derived GSE123320 2
Study: GSE123320
